Organism: Homo sapiens
Source: Harmonizome dataset CMAP Signatures of Differentially Expressed Genes for Small Molecules
Set type: small molecule perturbation
Association: gene-small molecule associations by differential expression of gene following small molecule perturbation
Measurement: gene expression by microarray

Increased expression (100):
- BACH1 (BTB domain and CNC homolog 1)
- CLEC3B (C-type lectin domain family 3 member B)
- ADAM8 (ADAM metallopeptidase domain 8)
- SP4 (Sp4 transcription factor)
- FABP2 (fatty acid binding protein 2)
- ARHGAP44 (Rho GTPase activating protein 44)
- MARK4 (microtubule affinity regulating kinase 4)
- PLIN2 (perilipin 2)
- RUNDC3A (RUN domain containing 3A)
- MILR1 (mast cell immunoglobulin like receptor 1)
- HSD3B1 (hydroxy-delta-5-steroid dehydrogenase, 3 beta- and steroid delta-isomerase 1)
- EHBP1L1 (EH domain binding protein 1 like 1)
- MATN1 (matrilin 1)
- HNF1B (HNF1 homeobox B)
- MAL (mal, T cell differentiation protein (MAL blood group))
- IRF9 (interferon regulatory factor 9)
- ADGB (androglobin)
- HNRNPH1 (heterogeneous nuclear ribonucleoprotein H1)
- KRT8 (keratin 8)
- SHFL (shiftless antiviral inhibitor of ribosomal frameshifting)
- NDRG2 (NDRG family member 2)
- OAS2 (2'-5'-oligoadenylate synthetase 2)
- ESR2 (estrogen receptor 2)
- PRKCE (protein kinase C epsilon)
- NR3C1 (nuclear receptor subfamily 3 group C member 1)
- NBR2 (neighbor of BRCA1 lncRNA 2)
- DBH (dopamine beta-hydroxylase)
- PHF1 (PHD finger protein 1)
- OR2F1 (olfactory receptor family 2 subfamily F member 1)
- KCNA1 (potassium voltage-gated channel subfamily A member 1)
- RTEL1 (regulator of telomere elongation helicase 1)
- RAD51 (RAD51 recombinase)
- MOCS1 (molybdenum cofactor synthesis 1)
- CNOT3 (CCR4-NOT transcription complex subunit 3)
- TENT5C (terminal nucleotidyltransferase 5C)
- COX6A2 (cytochrome c oxidase subunit 6A2)
- ZNF639 (zinc finger protein 639)
- TCN1 (transcobalamin 1)
- STYK1 (STY kinase 1)
- ARVCF (ARVCF delta catenin family member)
- CTBP2 (C-terminal binding protein 2)
- CYP3A4 (cytochrome P450 family 3 subfamily A member 4)
- DACH1 (dachshund family transcription factor 1)
- RIMS3 (regulating synaptic membrane exocytosis 3)
- PLA2G1B (phospholipase A2 group IB)
- NDUFB7 (NADH:ubiquinone oxidoreductase subunit B7)
- STK24 (serine/threonine kinase 24)
- GNAS (GNAS complex locus)
- TPMT (thiopurine S-methyltransferase)
- GPR153 (G protein-coupled receptor 153)
- NOD1 (nucleotide binding oligomerization domain containing 1)
- TSGA10 (testis specific 10)
- HTR1E (5-hydroxytryptamine receptor 1E)
- DOCK6 (dedicator of cytokinesis 6)
- OAS1 (2'-5'-oligoadenylate synthetase 1)
- TCP11L1 (t-complex 11 like 1)
- HGF (hepatocyte growth factor)
- CAMK4 (calcium/calmodulin dependent protein kinase IV)
- CHKB (choline kinase beta)
- CARD10 (caspase recruitment domain family member 10)
- ITGA8 (integrin subunit alpha 8)
- DDX60 (DExD/H-box helicase 60)
- IFIT1 (interferon induced protein with tetratricopeptide repeats 1)
- RAB3B (RAB3B, member RAS oncogene family)
- DEAF1 (DEAF1 transcription factor)
- TAL1 (TAL bHLH transcription factor 1, erythroid differentiation factor)
- TGM2 (transglutaminase 2)
- APOL6 (apolipoprotein L6)
- TNFRSF25 (TNF receptor superfamily member 25)
- TBC1D22A (TBC1 domain family member 22A)
- KCNK10 (potassium two pore domain channel subfamily K member 10)
- SYN3 (synapsin III)
- CLIC2 (CLIC family member 2)
- PLXND1 (plexin D1)
- CCDC93 (CCC complex scaffolding subunit CCDC93)
- FEZ2 (fasciculation and elongation protein zeta 2)
- LILRB3 (leukocyte immunoglobulin like receptor B3)
- BMP1 (bone morphogenetic protein 1)
- MAGEA3 (MAGE family member A3)
- CHRNB2 (cholinergic receptor nicotinic beta 2 subunit)
- ZNF682 (zinc finger protein 682)
- IFITM1 (interferon induced transmembrane protein 1)
- IGHG1 (immunoglobulin heavy constant gamma 1 (G1m marker))
- RELN (reelin)
- HNF1A (HNF1 homeobox A)
- EPM2A (EPM2A glucan phosphatase, laforin)
- CXCL8 (C-X-C motif chemokine ligand 8)
- CD1A (CD1a molecule)
- TNFAIP3 (TNF alpha induced protein 3)
- FGF18 (fibroblast growth factor 18)
- CACNB1 (calcium voltage-gated channel auxiliary subunit beta 1)
- KLF6 (KLF transcription factor 6)
- COPA (coat protein complex I subunit alpha)
- BICDL1 (BICD family like cargo adaptor 1)
- EDNRA (endothelin receptor type A)
- ITM2C (integral membrane protein 2C)
- TMEM63A (transmembrane protein 63A)
- CABP2 (calcium binding protein 2)
- HTR4 (5-hydroxytryptamine receptor 4)
- MEG3 (maternally expressed 3)

Decreased expression (99):
ABCC6, ANXA2P3, ARID3B, ASPSCR1, B4GALNT1, BCORL1, BEX4, BGLAP, BTF3P12, C14orf93, C1orf115, C21orf91, CBR4, CHST7, CIDEB, CLUHP3, CRY1, DGAT1, ECE1, EDC3, ELAVL3, EMSY, EPB41L5, FBRS, FMO4,
FOXD1, FRS2, FSTL3, GALT, GAMT, H2AC14, H2AC18, H2BC4, HIRA, HMOX1, IFT70A, IMPACT, KCNS3, LINC00115, LRRC8E, LSM14B, LYRM9, MAP3K1, MED9, MEIS1, METTL16, MFF, MTERF4, MTNAP1, NECAB3,
NFE2L3, NT5E, NUP62CL, NUS1P3, ODF2, OSMR, PAQR6, PCDHGB5, PHC1, PHLDA3, PIP5K1C, PLCG2, PLD3, PROS1, PRR3, PUS7L, R3HCC1L, RAB23, RAB33B, RFNG, RGS2, RIBC2, RNF2, SERTAD3, SETD1A,
SIX1, SLC26A2, SLC35C1, SNAPC2, SPRYD7, STAG3, STEEP1, SUV39H2, SYNGR3, TMEM53, TNS2, TRAF2, TRAIP, TRMT2A, TUBG2, TWSG1, UNC119, WDR76, WDR91, WRN, ZNF442, ZNF623, ZNF747, ZW10

Set: piperidolate-6772
